# Cell-essential and growth restrictive genes in KMS-12-BM

Organism: Homo sapiens
Source: BioGRID ORCS
Library: Brunello (human) (CRISPRn, knockout, Cas9)
Format: Pool, positive and negative selection
Genes scored: 19114
Analysis: MaGeCK
Hit criterion: Score.2 (FDR) < 0.05 OR Score.4 (FDR) < 0.05
Study: Manzano M (2018), PMID 30111820

Genes with a significant Mageck neg score are cell essential in the KMS-12-BM cell line|Genes with a significant Mageck pos score are growth restrictive in the KMS-12-BM cell line

Hits (1255):
RPL19, RPP21, TAF1C, HSPA5, PGAM1, UQCRC1, RPL17-C18orf32, RPL31, PRMT1, XPO5, PSMB4, RPL7, SMU1, RPS18, KARS1, RANGAP1, CIAO3, CDC73, TRRAP, DNAJC17, KEAP1, RPS16, RPL35A, ITPK1, CTR9,
PRELID1, EIF1AX, FAU, TKT, GPN1, POP1, EIF2B3, PRIM1, EXOSC8, TRIM49C, SLC2A1, PLK1, AARS1, ALDOA, MARCHF5, ATP5F1D, BUB3, ATP7A, RPL23A, ATP5F1A, EIF6, SFSWAP, TPI1, MTHFD1, PIK3C3,
SPDYE6, PRPF19, POLE2, NDC1, PRMT5, PSMB1, PSMA5, CARM1, GEMIN4, RPLP0, IMP4, WDR18, PMPCB, HUWE1, PSMB3, PSMB5, PGK1, LTO1, MRPS16, PES1, RTCB, RPS27, RFC2, ARMC7, HNRNPH1,
SLC7A6OS, CLP1, CENATAC, FBL, USP39, MAT2A, CCT7, RPS23, ALAS1, HSPA9, DIS3, TOP3A, TELO2, ATP6V0C, DUT, PABIR1, NHP2, MRPL41, SMG8, PSMG3, DNA2, LAMTOR2, DTYMK, RACK1, RPA1,
EIF3I, CNOT1, ANAPC1, GRPEL1, THOC3, RPS11, EIF4E, BTF3, MCM3, PSTK, SNIP1, RPS4X, RPS3A, VARS1, ANAPC11, DDX54, MMS19, CENPM, CYCS, MTREX, TRMT112, TTC1, GINS2, PTPMT1, TCP1,
CIAO1, SMNDC1, CARS1, SMN1, ORC6, MRPL34, EDC4, DHX33, PPCS, MCL1, URI1, CDK1, MRPS12, RPS8, MRPL17, MCM2, MCAT, POLR2L, PHB1, ARPC4, KPNB1, U2AF1, NOL10, EXOSC6, NOB1,
TERF2, SNRPD2, TOMM20, G6PD, YARS2, LSM2, ERCC2, SEC61A1, INTS15, GBF1, NAA30, RPL21, H4C15, TACC3, RPS20, PRIM2, GART, GLRX5, TMED2, METTL3, MAK16, EIF2B4, AK2, SNRPF, EEF1A1,
DHX30, COA5, RPL6, EARS2, SEPHS2, LONP1, ZPR1, CENPW, XRCC6, ATP6V0B, GFER, SFPQ, DR1, GNL3, TUT1, SLC33A1, GTF2H1, ACTR2, HAUS4, LIPT2, TARS2, TUBA1B, PCNA, EIF2S3, MRPL53,
SAMM50, MCM7, PELP1, CENPO, ISCA2, BUD31, YAE1, MYBBP1A, PHLPP1, ELAVL1, PSMC6, PSMA4, TFIP11, SRSF7, VCP, PGD, INTS5, PRPF31, CCT3, DKC1, PSMC4, NOC4L, GFM1, SF3B5, DHX37,
UBA1, EIF4A3, SMC1A, MED23, PRELID3B, VPS28, ATIC, HIRA, RPL5, ADSL, POLR3H, GEMIN8, RPS13, LARS2, DDX56, RBM39, TOP2A, PAFAH1B1, HNRNPA1, CHTOP, RNF40, METAP2, NELFB, CDT1, MRPL40,
RPS24, RPS17, MED6, DHX15, DARS1, FADD, CHD4, RFC3, PREB, MAU2, MRPS25, NOP16, NOP58, LUC7L2, LRRC37A, SHMT2, SGF29, EIF3CL, DNM2, RPL8, CIAO2B, YJU2, PHF5A, PPP4C, LIAS,
ODC1, IARS2, HSPE1, PPP1R8, RRAGA, COX7C, GNL3L, PSMD12, POLR2I, OAZ1, GOLGA8K, ZFP36L2, WDR36, MFN2, NOP2, CMTR1, UBE2I, BRF1, POLR2K, DOHH, TICRR, INTS1, NUP155, TOMM40, RPL24,
NUP43, NLE1, LSG1, NDUFAF8, MCMBP, GTF3C1, RAD51C, WASHC1, ATP5F1E, RPS27A, CENPT, AURKB, THAP11, RCE1, MCM5, NXF1, ABCF1, ELP5, GFPT1, SNRPD3, PWP2, PSMD7, MARS2, TXNRD1, RABGGTA,
CTC1, SF3B3, PSMB2, GLRX3, SAE1, HNRNPC, MECR, ZWINT, MDN1, RUVBL2, TAF6L, SNRPD1, TWNK, HMGCS1, NDUFB4, TEDC1, ATP6V1B2, EXOSC2, DCTN5, RAD1, IPO9, TIMM10, HARS2, THOC6, MIS12,
ACTL6A, AFG2A, SNW1, FDXR, NEDD8, PDCD2, MRPS34, PSMC5, BPTF, IMP3, NELFCD, MYBL2, CPSF2, COX7B, GTPBP4, NIPBL, LSM11, NOP56, COPA, DHFR, RPL37, PCBP2, FAM50A, PFN1, CDC45,
POP7, CTDNEP1, NAPA, WEE1, TUFM, GPN2, USP7, UQCR10, SRM, PMPCA, ATP6V1D, POLR3A, TCF3, TXN, MRPL4, MRPS18A, MED8, TBCC, HAUS5, RBMX, RPL34, YARS1, TNPO1, AP2M1, VPS25,
PET117, CSTF3, ECD, COQ2, MRPL49, TBCD, DYNLRB1, TXNDC17, HSPA8, HYPK, NAA50, KIF11, EXOSC4, RBM33, FLI1, LSM7, RPS2, HAUS6, SNRNP25, IPPK, TBL1X, RPS15A, PFDN2, CKAP5, TSC2,
TPT1, MARS1, H3C15, SLC35B1, MVK, RPL26, ESS2, ZFC3H1, MED4, SMARCA5, CDCA8, DHPS, PMF1-BGLAP, CHERP, TRAPPC11, DDOST, UBL5, POLR2F, FAF2, AMD1, TRMT5, QRSL1, FUS, OR4F4, NOP10,
KRTAP5-7, HAUS7, SMG9, DPH3, EXOSC5, UQCRQ, ATP6V1A, SNRNP40, NXT1, PPP1R10, RAD51B, TMEM258, KCMF1, MRPL15, CHURC1-FNTB, NGDN, NSF, RPAIN, CCT4, COX10, RRN3, FDX2, FAM157A, PTPN23, PSMA6,
PLK4, UHRF1, NCBP1, RPL27, UMPS, XRN1, LARS1, STIP1, SLU7, DDX20, MYC, NDUFA1, GMPPB, PSMD6, WDR3, NSL1, SKA2, EXOSC9, ATL2, SKP1, ALG1, NFS1, NOC2L, EIF3E, CFAP20,
RPP30, NOP14, MED9, TIMELESS, TAF6, NDUFS2, SS18L2, ENO1, EIF3B, PCID2, ALG5, EIF2B2, RPL17, RPUSD4, ADAR, RCC1, GOSR2, POLR1H, PTBP1, CNOT3, HSCB, DCAF1, HMGCR, RBX1, PARS2,
WDR33, RUVBL1, UROD, RPS10, RPL18A, POLR2G, PFAS, RMP64, SNRNP35, DNTTIP2, TIMM22, CENPN, ZMAT2, RPS12, RPS14, CLTC, METTL14, EPRS1, HARS1, RPS5, BUD23, RARS1, SDHD, GAK, PPIE,
RTEL1, CDC7, LUC7L3, POLR1D, USP17L18, MRPS28, UBA2, DPAGT1, NAA38, SRP54, CCT6A, POLRMT, TAF1B, CXXC1, NOL12, POLR2A, CCAR1, SRSF1, DDX21, NDUFV1, DAD1, ACTR10, ATP6AP1, C1QBP, CFLAR,
NPIPB3, LIPT1, UTP15, CHAF1A, NDUFS5, CDK12, PSMA7, THOC5, METAP1, SF1, SS18, ISCU, EDRF1, SDHA, POLE, RRM2, MRPL32, ETF1, ISG20L2, STN1, DNAJC9, MPHOSPH10, DONSON, SBDS, SPDYE2,
RSL24D1, MTERF4, SPDYE2B, CHKA, GADD45GIP1, DDX10, RPS29, UBA3, TANGO6, UXT, CCT5, RPL10, OXA1L, AHCTF1, FASTKD5, DLST, TRIAP1, ZC3H13, INTS6, SF3A1, DDX3X, ELOB, RPL11, ELAC2, LRPPRC,
POLR1C, TOMM70, PYURF, MRPL57, RPS25, METTL16, HEMK2, INTS14, IFITM3, ANKRD20A4P, INTS13, NPRL3, NDUFB7, ATXN10, POLG2, ATP13A1, TRIM49D2, AGAP4, FNBP4, H2AZ1, NAA25, OGT, MRPS30, KRTAP2-2, SOD2,
RBM19, COPS4, NAA20, XAB2, USP17L26, POLD2, ZCRB1, RPL13, MT2A, DPF2, VPS29, PNPT1, GMPS, AFG2B, H3C14, NDUFB11, BIRC5, PSMD3, MIOS, NMD3, TUBGCP3, UBR4, BOP1, WDR25, RPL38,
RSL1D1, DHX38, MRPS27, MRPS21, LYRM4, GEMIN7, GINS4, DNAJC11, HUS1, ISY1, POLR2C, TMX2, RPS6, UTP11, IARS1, TIMM13, MIS18BP1, TUBB, SF3B1, KANSL1, CYC1, UQCRFS1, DDX52, ANAPC4, SF3B4,
SRP19, CASC3, SUPT5H, COA6, SMG6, COPE, PSMB7, PAICS, PPIL2, ZNF626, WDR24, SDAD1, IGBP1, RPL15, ATP1A1, NUS1, DYNLL1, POP4, FTSJ3, TBL3, CCNH, ACTR1A, RPL28, MRPS26, EXOSC1,
SNRPG, NOL8, GTF3C3, BCL2, CEP192, CWC22, NUDT4, TSR2, RPL36, TMEM121, NDUFA2, FPGS, HEATR1, EIF5, ATP5F1B, RNASEK, SARS2, SRSF10, POLR3B, HMGA1, UQCRHL, TRAPPC4, PRPF8, NBPF15, SUPT4H1,
RRM1, SNF8, NUBP1, SOD1, MRPS17, SNUPN, LSM4, EMC6, RPF2, SMARCB1, NDUFS1, CPSF3, PLRG1, H4C14, DNAAF5, POLR3E, GCN1, NUCLEOLIN, EIF3D, CDC6, EIF4A1, POT1, UBAP2L, UBE2G2, CRNKL1,
SDHAF1, MRPL38, CHAF1B, GARS1, DDX51, PRPF3, DDX28, NKTR, MMGT1, POLR2D, RNPC3, NSA2, SEM1, CUL3, GGPS1, ECT2, LSM12, USP17L19, H2AC19, HDAC3, STAG2, POLG, SACM1L, STX18, CAMLG,
RCC1L, TARDBP, EMG1, GTF2A2, DICER1, RABGGTB, MRPS7, USP37, GTF2B, EP300, MTG1, TIMMDC1, NDUFB9, CDC5L, XRCC5, MFAP1, MOCS3, CLNS1A, MRPL14, NUP58, PPAN, RPL4, ERAL1, RPA3, PDCL,
OR4F17, DDX6, COQ6, SIAH1, CAPZB, MCM3AP, BRCA2, PTTG1, RNF26, DDX39A, UQCRB, CHMP4B, TRIM43, FBXW11, DCTN2, NUP107, RPL12, INTS11, MRPS2, RRP9, GEMIN2, SLC25A19, TMED10, SRBD1, WDR43,
RPL37A, MEN1, PLGLB1, DNM1L, GAPDH, NAE1, PRORP, GOLGA6L1, PPWD1, XRCC3, RPS21, EP400, USP17L27, TCF12, ESPL1, LCE1A, REL, NDUFB6, ABT1, SAP30BP, MED30, AP2S1, RRP12, YKT6, NBPF11,
INTS4, ILF2, NARS2, LARP1, IPMK, CENPA, FLII, PSMD8, DLD, SMG5, OR4F16, CPSF1, COPS3, ILF3, TIMM9, SYMPK, CCNF, CRCP, RPE, COPB1, DTL, SMC3, ABHD11, IK, EXOSC7,
CHAMP1, FUBP1, PDCD5, TIMM17A, ZNF217, NPIPA2, MANF, ORC1, NEDD1, TUBA1C, PSMD14, NUF2, RPN1, COPS6, TTC27, GIGYF2, LIN52, VMA12, SETD1A, ALG11, TAF2, ACACA, MRPL19, SLC5A6, CTBP1,
EIF2S1, PCBP1, SUPT16H, MAD2L2, FOXD4L1, SMC4, HINFP, NOM1, TUBB8, SUPT6H, LSM6, CAD, MRPL44, INCENP, TSFM, METTL17, MED25, ANKRD12, CDC42, POLR2J, NUP160, OR4F3, ANKRD20A3P, XPO1, KCTD10,
MED15, NMNAT1, KDM1A, COA7, SMG1, RPS9, GOLGA6L10, RPL27A, DDRGK1, ALG2, UPF3A, COG3, PRPF38B, SEC22B, PAK1IP1, NAT10, SEC13, CCT2, CTDP1, AK6, SMARCD1, SMC2, CKS1B, SSU72, RBM42,
PDCD11, SMC5, DCAF15, CWC15, ANAPC5, URB1, HSPD1, LRR1, RPL32, YRDC, MED22, GATAD1, SPDL1, TP53TG3C, GCLC, AAMP, KIF18A, CCND1, RPS26, TRPM7, NSMCE3, RPL7A, RPSA, COX8A, ATMIN,
BRD4, ANKRD36, PTGES3, BUB1B, CUL2, SUPT7L, CWC25, GMNN, ESF1, PARG, RPL9, SMARCA4, NIFK, TRAF2, NUP205, WDR7, POLR3F, URB2, ALAD, UTP20, POLR3K, RPL3, COASY, RFC5, GINS1,
MRPS23, SPDYE3, ZNHIT2, NSMCE1, BRD2, RPS28, DDX41, CHEK1, PSMC1, QARS1, DNLZ, COX15, OR13C8, TSC1, COA4, MRPL55, ZNHIT3, CINP, UBA5, TXNL4B, NDUFA9, UBA52, ASH2L, STIL, DDX27,
NPIPA1, SBNO1, SART3, VPS18, UFM1, PSMA3, UBE2M, NPIPB6, TBCB, ATP5PO, NUP85, HDAC8, BRCA1, CTNNBL1, TADA1, POU2F1, SEL1L, RBM22, GTF3C4, EIF4G2, GINS3, DOLK, NIP7, DUX4, NFYC,
ZNG1F, RPS19, HMBS, COX5B, SRP14, H1-1, PSMC2, ZDHHC19, ROCK1, TEX10, CHMP6, ELP4, MIPEP, ABCE1, AQR, MBD3L2, HYLS1, PPP1R15B, DIMT1, WDR75, GTF2H3, USPL1, MCM6, RPS19BP1, MED11,
FARS2, RELA, MTHFD2, CDAN1, NUP88, FNTB, RPS3, HSD17B10, SRF, RPL7L1, DDX19A, MRPS22, NDUFB2, KIF23, HSP90AB1, CDC37, INTS8, SNRNP200, MRPL13, HNRNPL, SF3B2, PTCD3, LSM5, PPIAL4E, CGB8,
CENPK, AURKAIP1, SETD2, SPEN, SNAPC4, MVD, WDR83, NDUFB8, NUP188, RAD51, RFK, MED21, CCDC28A-AS1, RBFA, SEC23B, HCFC1, COX6A1, SEH1L, TBC1D3D, DGCR8, EIF1AD, TIMCC, NDUFA6, SKIC8, POLA2,
GTPBP8, EIF3M, ZFAT, CEP85, ATP1B3, CFAP298, COA3, MSTO1, TTC14, LENG8, GTF2H4, NR2C2AP, COX6B1, CGB3, STK11, RSBN1L, TP53RK, POM121C, RAD50, RNGTT, KAT8, DMAC1, NDUFA13, ATP6V1C1, CLSPN,
AASDHPPT, CEBPZ, ALG13, MTOR, KRR1, CENPF, FLCN, KRI1, ZCCHC8, NUP35, COPS2, EXOC3, EIF3A, DCAF13, ATP6AP2, ARIH1, VDAC2, OSBP, ICE1, MTO1, VAC14, UTP25, EFNA3, WDR74, RBM8A,
NARS1, VMP1, NDUFC1, U2AF2, SRSF3, PTDSS1, WDHD1, GUK1, SNRPA1, CFL1, 729574, PPIL4, PSMC3, SKP2, WDR82, RAD9A, EXT1, CDC20, WDR77, NOL6, DDX23, RBM17, NUP214, BAP1, FNTA,
USP17L29, PSMD11, EIF4G1, GEMIN5, SUPT20H, EIF3H, BANF1, RPL35, UQCRC2, RAD51D, FARSA, PRKDC, RPL18, GOLGA6L4, ISCA1, RAN, FAM120A2P, POLE3, SCAF8, RPAP3, BANP, EBNA1BP2, EEF2, PI4KA, RNF4,
NDUFA11, CHORDC1, NCAPD2, USE1, DMAC2

Cells: KMS-12-BM (Multiple Myeloma Cell Line)
Setup: Timecourse, 16 Days
Phenotype: cell proliferation
